Gene set: CRCGN011_HEPG2_24H:J13
Species: Homo sapiens
Database: Harmonizome dataset Carcinogenome Chemical Perturbation Carcinogenicity Signatures
Description: DMSO perturbation at 24 h in HEPG2 (Carcinogenome)
Set type: small molecule perturbation
Association: gene-small molecule perturbation associations by differential expression of gene following small molecule perturbation
Measurement: gene expression by L1000 assay

Increased expression (643):
LCN2, MYLK, MCOLN1, RPP38, INPP4B, MAMLD1, CDPF1, ANO1, BDH1, PTPN6, ADGRE5, DNMT3A, CCDC92, CCDC85B, C2CD2, KLHL21, DFFB, PLEKHG5, GRWD1, E2F2, ADD3, KCNQ4, IL3RA, CBR1, OXCT1,
ANO10, MSRA, SQOR, ATP12A, CHMP6, COMMD3-BMI1, PGLYRP1, TNP1, ADRB3, RSU1, HCAR3, FOSL1, CYCS, EDN1, PCDHGA5, GSTM2, TRIM13, CCNO, GSTT4, TNS2, DOCK5, FEV, ELP3, GATA3, P4HTM,
ATG2A, PFKL, PIP4K2A, MIER2, PRB2, ABCG4, LTF, PIP5K1C, RASSF9, TIMP2, TIMM9, P4HA2, POLR2K, SOX21, DHX29, SYNGAP1, SYNE2, BIN2, DUSP2, SNX7, STK10, SLC13A4, VGLL4, DPH2, POLD4,
SMYD3, TRAK2, TCEANC2, MYLIP, APOBEC3C, SUV39H1, NGRN, NPHS1, NDUFV1, PIK3R4, GAS1, RPL39L, CRTAP, SLC15A2, CCDC57, OLFML2B, SLC38A12, RAC2, VRK2, CAMK2A, PRDM1, POU5F1, UPK2, NFIX, TREM1,
ADNP, KCNJ9, LAGE3, SMCP, TGM5, CDKL2, TESPA1, PRKCQ, STK17B, TP53TG5, PIK3R1, ABCD1, CD69, KLHL11, PGLYRP4, PSMB8, MPHOSPH8, CNGA1, SLC35E2B, GABRR1, PER1, PPP2R3C, CTC1, RAB3IL1, PLA2G2F,
PRSS53, ST3GAL5, STAT4, CCDC70, PRKCH, CA12, PEX11A, H1-1, ZPBP, ATP6V0B, PDE6G, PODXL, ACO2, FGF17, CLPB, DLGAP1, VEGFC, CLUH, ZNRF4, RTN3, MMP8, CEACAM8, SDF4, CYTIP, MXD1,
CA8, HECTD3, AKAP4, AQP6, CHI3L1, UPK1B, GJD2, ITK, WT1, EGR4, GHR, UNC5C, CD248, DLGAP4, ADGRB1, ATF7, PORCN, ODF1, INPP5J, RELB, IFNG, LAX1, OR2H1, SSBP3, LSM1,
PRB4, GPR143, COL11A1, NR3C1, FHIT, GFI1, ALOXE3, ACTL7B, TATDN2, NAT10, TNFSF14, ALDOC, SOCS4, CALM3, MNMIP1, RECQL4, ACOT9, LRFN4, ZNF132, SZT2, DENND1C, WDTC1, TIAM1, TBC1D16, HTR5A,
RNF125, DUSP14, APBA1, NENF, SLC26A4, PDE2A, HTR3B, EYA2, ZNF280B, E2F6, BCL7B, CYP4F12, TAF1, DDN, PRB3, CST7, NCK2, WDR4, PPARG, ZBTB25, CHODL, RESF1, SORBS1, AFG3L2, ZNF324B,
TSEN2, PRSS21, CLUL1, FTH1, TCTN1, TMEM187, TP73, LRRC37A3, LY75-CD302, NFKBIB, EML3, KCNJ15, HNF1B, GAA, COL6A1, FNDC8, NXF3, RENBP, CNGB3, BRDT, ZDHHC6, PTPN4, IL18R1, FOXD1, MALT1,
AURKA, BTG3, LRRK1, PHF7, MMP9, COMMD3, CPT1A, MBD1, DUSP4, IQGAP1, VCX3A, CBY1, KIF5C, SPATA31A3, EMSY, PARD6B, CRISP2, GARRE1, SLC29A3, CCND3, CASS4, ALPG, MRPL17, GPAA1, DEPTOR,
PKD2L1, OXT, MYCBP, PDE1B, SMIM8, CALB1, TSSK1B, PMS2, ADIPOR1, NSD1, INPP1, PLEKHF1, RPS6KA4, XPC, NEU2, GNG13, CYTH2, ARPC5, ERCC5, STXBP1, PDHA1, CEP131, DEFA4, IRAK3, DFFA,
PAX7, CTSV, TRAT1, ZNF14, COX7A1, USF2, PEAK1, BLTP1, RBKS, CYTH1, GNB5, OTULINL, MEN1, NNT, CACNG3, HOXC8, MTREX, TIPARP, ZNF124, KIFBP, PHACTR1, GLG1, SH2D1A, ASH2L, SUCLA2,
NT5E, UBE2L6, DKKL1, CCL5, ARHGAP22, GPR183, FAM153A, EMP3, APOL6, ZBTB3, H2BC6, EREG, CRTAM, UBQLN2, CASP2, SCUBE2, CRH, ITPR1, PLAAT4, RRS1, POFUT1, GLI3, GDPD2, TSC22D3, PIGZ,
SPATA31C1, SPAG4, CPTP, HOXA1, RIN1, MAP3K19, TRPC4AP, GJA8, DDR1, CWC25, P2RX7, ACTL7A, CLIP3, CPM, P2RY10, CBR3, CHST2, BACE2, IQSEC3, PTPRR, TRIM44, CHRDL1, POM121L2, HERC3, SLC17A7,
PSMG2, CTBP2, CSAG2, IL1B, ARFIP2, ZNHIT3, CCDC7, INKA2, PRRG4, AKAP5, CORT, MTNR1A, PHF10, UCP1, CBX2, GPR171, TOM1L2, OXSM, TMEM59, SH2D2A, FLRT1, SLC9A1, TCN2, HYAL4, IBSP,
HDGFL3, NCOA6, ACSBG2, PES1, PCDHGA9, THY1, OVOL2, ADCY8, PRDX4, SLC5A2, IKZF1, KCNV2, HSD17B1, TENT5C, PRDM8, LYRM1, PDGFRB, PAFAH1B2, SOX1, IFNA13, FGF6, KCNAB3, COA4, KLK14, MCTP2,
LUZP4, CETP, ADAM18, STAP2, SKAP1, KAT6A, BSG, KCNC1, DENND2D, GABRB3, RNLS, HPSE2, INPP5E, DCHS2, VPS52, YBX2, DDX6, RBPJ, OR7E24, CHST1, SSR3, FIP1L1, TYRO3, AAAS, INTS6,
CDK5R1, USP19, NME8, MEF2C, NR1H2, FAM171A1, IL2RG, IL2, WIZ, OVGP1, HAS2, STN1, EIF4EBP3, NCBP2, RPL10L, WNT5B, TEC, RPS5, ADRB1, SPTLC3, FAM124B, EPN3, DPT, FCAR, SLC22A14,
ZNF460, RAD50, F8A2, MYH13, DRC11, NOTCH1, RBBP7, NSDHL, CXCR6, CROCC, CCL21, STAMBP, VTI1B, SPEF1, CCR5, PPIL6, RCN3, TNFRSF14, FAM107A, MTHFR, CHN1, DAZL, FOXC2, MNAT1, EMX1,
SPMAP2, ABCC5, IL18RAP, KCNA2, ERN1, CPNE7, BEST1, WIPF1, MAGEA6, ZCCHC14, PARP11, PAPPA, LPAR1, CXCL12, SLC12A6, STON1-GTF2A1L, KCNE2, PRR14L, KCNS1, FAH, MYCN, CXCR4, SLC22A8, MRPS17, AK5,
NDUFB5, CALCOCO2, KCNIP2, SLC35A1, TBPL1, LIPE, INO80D, IHH, TEX11, SAA2, ADAM20, PSORS1C2, GOLT1B, DOC2A, LCE2B, TRAPPC8, ARHGAP4, DNM1, MUC1, ZMYND8, PTGER4, CCDC87, BPI, IPCEF1, STX12,
EN1, NLRP2B, PRRX2, DEFA3, RPS6KA5, MACROH2A2, EXOC1, RIC8A, FKBP8, BMX, ECHDC1, ARL4A, DNAH3, EDC4, PPCS, ATG3, TSPYL5, TRIP12, APOBEC3A_B, INSL5, EIF4A3, TET3, ANKRD12, LRRC15, PLPP1,
CCDC88C, UGP2, GZMB, RBMXL2, PKNOX1, BTN3A1, PLIN1, KCNAB2, SPAM1, SIRPG, PZP, ZNF778, STUM, RSPH6A, SF3A1, PSKH1, TMEM126B, TASL, ANK3, DNAH7, KAT7, SH3TC2, TMPRSS3, MNT, CCNK,
AP3M2, BAG4, ZNF79, CMKLR1, SNCA, CD33, TROAP, ADGRG3, ZNF557, SOD2, TXNIP, STX1A, CKS2, PIWIL1, PIK3C3, ACOXL, CNN1, NKG7, CDX4, AIRE, ZNF574, CRTC1, RFX2, CIAO3, SNTB2,
UTF1, GABRA3, CERT1, VASH2, GML, CHAMP1, TRAF6, MAST4, IL36RN, NSUN3, ZNF208, CCNA1, ERMAP, FOXC1, GTF3C2, LEP, NPTXR, WIPF2

Decreased expression (382):
TRIB3, TM9SF3, GDF15, ST6GALNAC2, ZW10, AGL, PMM2, RFNG, LSR, NUP93, SLC25A13, RFC2, RAI14, SLC7A5, HACD3, MELK, DNAJB2, UBE3C, ISOC1, TIMM17B, DERA, FABP5, ACLY, RPS6KA1, CORO1A,
TMED7, ARID5B, ZNF586, PHKA1, PCCB, NT5DC2, USP6NL, RUVBL1, UGDH, BZW2, FIS1, GNAS, PECR, COG2, PKIG, PIH1D1, CDC25B, CIAPIN1, CHEK1, CERK, FGFR4, RRP12, HOXA5, HMGCS1, CTNNAL1,
ANKRD10, CLPX, TOR1A, TCTA, MKNK1, CD58, NKAPD1, PLS1, HMG20B, CGRRF1, BNIP3, PEG10, DOLPP1, DYNLT3, CDC45, MAPKAPK5, TDG, GRHPR, ITGAE, CYP27A1, CCP110, REG1B, SPON2, RNPS1, ARID4B,
ASNS, ZWILCH, PARP2, SNX4, TES, RAB21, HSPA1A, CHFR, EDEM1, DHRS7, BMP4, BIRC2, REEP5, PLEKHJ1, CHMP1A, PUM3, SLC37A4, ACBD3, CRY1, SYNGR2, NRIP1, ANP32A, MAP2K5, ERBB2, TCEAL9,
DUSP3, CCNA2, DCK, TXNL4B, HEBP1, LNX1, ELL3, ZHX2, ZCCHC8, TMEM267, ABHD4, CUL5, SNRPF, TLK2, CLTB, DEK, PPIP5K2, MVD, PWP1, ARL6IP4, POLR3B, TRABD, ANXA5, FUBP3, TAGLN2,
SCYL2, GOLPH3, RFC5, ADAM10, CNIH1, CDO1, DLAT, REG3A, MTTP, MCUB, BEX3, PACSIN3, PDSS1, DDX10, CEACAM5, NCKAP1, CHUK, NFRKB, TPD52L2, PTS, SH3TC1, PGAP3, NPDC1, FDX1, SMN2,
TENM1, BBS4, DNAJC15, FOXF2, CYP51A1, TMED2, PCNA, WWC2, EPB41L3, TEX10, ZFC3H1, DHX57, CAAP1, SLC39A1, DKK3, TUBGCP5, ALDH1A1, SLC16A4, S100A10, MINPP1, POLE2, PSAT1, CMAS, FZD2, REG1A,
UFM1, SLC75A1, NR2F6, CENPE, SGPP1, DEFA5, PTK2, ATF4, ID2, RTN4, BFAR, H1-0, UBA5, UBE2J1, DEFA6, PDZD2, POMGNT1, LSM5, RASSF2, MTA1, MTMR12, ADSL, RMDN1, HEATR3, POLR3F,
RGS2, DDA1, SLC2A2, ASGR2, CNKSR3, FERRY3, SH3GLB2, PTPRE, NUP42, PERP, EXOC5, TTC38, MSANTD3-TMEFF1, MSANTD2, PNPO, BRIX1, RNF5, TSPAN12, DENND5B, TBX3, ARPC2, TMEM176B, SOAT2, PPIC, PAWR,
POP7, SNRPA, NOC3L, TMSB15C, LRRC8D, ECT2, CNPY3, CA5A, HHEX, POLR3E, DNAAF2, LSM4, CLCN6, SPRING1, ORAI3, URM1, COPS7A, ADGRG1, PAM16, KCTD3, SRSF9, MTERF3, PLEKHF2, KXD1, IGF2BP3,
ELOVL2, TAF2, SPA17, PIGH, MATCAP2, CDC42EP1, S100A14, CPE, NOP2, PRMT3, RFC3, LRRC40, UBAC1, SDHAF3, EXT1, GARS1, MSMO1, CREG1, MOGS, BNIP1, ERH, UTP14A, TMEM176A, EIF2D, DNM3,
LOC128125822, KRT8, SLC23A1, RWDD3, TSPAN6, RAB26, GCN1, ZNF668, TAC1, POLR2C, PAIP1, GRAMD4, TM6SF1, RAB4B, NRSN2, CAMK1, ARHGEF26, ARPC3, IBTK, DCTN4, PLAC1, CCDC15, TM4SF1, DNAJC10, CAMTA1,
LYZ, ZNF140, RDX, STK16, APOM, MBIP, GATA6, SCD, EIF4H, PXMP2, F2R, RHBDF1, ASDURF, RAB5C, HPRT1, E2F5, RDH11, UGT2A3, APLP2, SLC6A1, IVD, DTYMK, IL13RA1, RNASE4, PTPN3,
IDH3B, ETNK2, GPS1, ROGDI, BAG3, USP7, PON2, TMEM123, MBL2, PUS3, MCRS1, AASDHPPT, MRPL46, CREB1, SPAG16, RWDD2A, GREB1L, SHOC2, PIGB, CASD1, ASGR1, RNFT1-DT, BABAM1, NECAP1, XPOT,
MYZAP, SLC3A2, ADAP2, METTL22, TIMM22, OSGEP, UGT2B4, PDIA4, ARHGAP5, ABCG5, ATF5, NANS, CEBPD, POLR3K, SCHIP1, RBCK1, BPHL, EMC9, PSMD3, SLC25A32, UGT2B10, LMO2, STXBP2, FSTL1, QSOX1,
BCOR, STARD3, PAX6, HABP2, TMSB15B, SLC25A46, SHMT1
